Gene set: GSK-343
Species: Homo sapiens
Database: Enrichr library LINCS L1000 Chem Pert Consensus Sigs
Set type: genes differentially expressed after treatment with a drug or compound
Resource: https://maayanlab.cloud/sigcom-lincs/#/Download

Up-regulated or higher (247):
CYP4B1, DRAM1, LPL, CD163, CFD, LSS, GPC3, IGF1, MMP2, ST3GAL5, TM4SF1, IFRD2, ADAMTS1, SCD, RGS5, NEU1, HMGA2, NPC2, CYP51A1, FXYD6, GPD1L, SLC1A3, FEZ1, IDI1, FST,
SVEP1, PPP1R3C, MAFB, GPNMB, HMGCR, ANXA2, CXCL14, RARRES2, GNPDA1, ACAT2, ADH1B, LMO3, IGFBP6, SERPINE2, ASPH, QPRT, PRKCB, IL13RA2, C4BPA, PRPH, ELN, S100A10, LPXN, PLA2G2A, PTHLH,
ANGPT1, PCOLCE, MLLT11, TBX2, SERPINF1, AHNAK2, LPIN1, DPYSL3, NDNF, ICAM1, PIEZO2, LDLR, MET, APOD, ALDOC, ALOX15B, ZNF589, TSC22D2, AHR, PGC, CFH, FHL1, NPL, C3, S100A11,
CDO1, CEACAM6, TAGLN2, C1QB, GLUL, DHCR24, FABP4, CCR1, NR3C1, AQP1, PTGDS, FADS2, ACSL3, MYH11, FDFT1, SLC20A1, NR2F1, ABHD4, GPRC5A, MARCO, SCGB1A1, TMCC1, ARHGAP29, ELOVL6, GUCY1A1,
EMP3, ERG28, CYB5A, ELK3, SLIT2, IGF2BP3, G0S2, MS4A4A, CPE, ACKR1, FASN, TRIM2, FDPS, CYP1B1, EMP2, AOC3, DPYSL2, CCL19, MGLL, TBC1D9, DHCR7, IRAK1, DCN, FADS1, STX3,
SLC34A2, SDCBP, FKBP5, WWTR1, RUNX1, SQLE, DKK1, HMGCS1, FN1, MFAP4, GPR137B, IDH1, EBP, ALDH1A3, P2RX5, IL17RB, LIPA, AKR1C1, SYNM, HS3ST2, HEATR1, SQSTM1, TMT1A, LBP, KMO,
NR1H2, NSDHL, AKR1C3, SC5D, SCML1, TMEM41B, NPC1, COL6A3, MAMLD1, INSIG1, RGL1, NOTCH2NLA, TARP, SFTPC, RDH11, MSMO1, ADGRF5, COLEC12, SFTPD, HMOX1, ADRB2, OSMR, AKR1C2, TFPI, SLC2A6,
PEA15, LPCAT1, ME1, FGG, ITGBL1, BZW2, SORBS1, MEIS1, PTGIS, IFIT5, RPS6KA3, PNPLA3, CES1, ACLY, CHRDL1, SFTPA2, RASL12, HIP1, CLU, HSD11B1, SERPING1, DBI, GPX3, AKAP12, ABCA8,
ADIRF, LGALS3, ADIPOQ, SAR1A, CILP, PIP, RRAGD, RIN2, LIMCH1, ZCCHC24, KCTD12, LRP8, CPVL, MGP, FBLN1, IFI30, HSPB8, MYO1B, STK10, C7, HSPA1A, MAF, SRPX, TRIB3, CD52,
TSPAN8, TIMP3, CCL21, CD36, PDZD2, OPN3, TGM2, THBS2, G6PD, STK39, PTRH2, CASP2, GEM, TRIM14, MTUS1, PANK3, HSD17B7, ACACA, ANOS1, ADO, ACSL1, HTATIP2

Down-regulated or lower (247):
ACTA1, ACTN1, ACTN4, ADAM10, ADD3, AGL, AHSP, ALAS2, ALOX5AP, ANGPT2, ANXA3, AOC1, AP2S1, APEX1, APLP1, ASMTL, ASNS, ATF4, ATP5F1A, AZU1, BANK1, BCL3, BPI, BTBD3, CA12,
CA2, CALML3, CASP10, CBLC, CCN2, CCNB1IP1, CCNG1, CD40, CDH1, CEACAM1, CEACAM8, CFAP298, CHAC1, CHI3L2, CHMP4A, CKAP4, CKB, CKM, CLASRP, CLC, CLCA1, CLCA4, CLEC11A, CLEC5A, COL18A1,
COL5A1, COL6A2, CREB3L1, CRISP3, CRLF1, CSRP3, CXCL3, CXCL5, CXCL8, CYP24A1, DAPK1, DDIT4, DEFA4, DEPTOR, DGKZ, DIRAS3, DLD, DLK1, DMAC2L, DMPK, DNAJC12, DNAJC15, DSC2, DSG1, DSP,
DUOX2, E2F2, EFHC1, ELANE, EMX2, ENPP4, EPHA4, EPHX2, ESR1, ETHE1, FBXO11, FCGBP, FDXR, FGFR3, FLG, FOXG1, GABRP, GALC, GALNT1, GCC2, GJA1, GLG1, GLRX5, GPX1, GREB1,
GRIA2, GSDMB, GYPA, HBD, HEPH, HLTF, HMG20B, HOXB6, HOXB7, HSPG2, IARS2, ID1, ID3, IDO1, IGFBP2, IGFBP3, IMPACT, INSM1, ITGA6, ITM2C, JAG1, JUNB, JUP, KIF20A, KLF4,
KRT1, KRT13, KRT14, KRT16, KRT17, KRT20, KRT6A, LAPTM5, LCN2, LEFTY1, LGR5, LOXL2, LTF, LY6D, LY6H, LY75, MARCKSL1, MGAT4A, MICAL2, MINK1, MMP11, MMP12, MMP8, MS4A3, MSX1,
MT1M, MTA1, MUC2, MUC5B, MYCL, MYH2, MYRF, NDUFB5, NEO1, NID2, NLRP2, NSA2, OGFOD3, OLFM4, P4HB, PADI2, PAN2, PAPSS1, PBLD, PCSK1, PFKL, PI3, PITX2, PKIG, PLAUR,
PLOD1, PPBP, PRAME, PRG2, PROM1, PRTN3, PTCH1, PTX3, PYCARD, RBP1, RCAN1, RELB, RGS10, RHOB, RNF138, ROGDI, RPS4Y1, S100A12, S100A7, S100P, SCGB1D2, SCGB2A1, SCGB2A2, SCNN1A, SDC2,
SELENOW, SERPINB3, SERPINB4, SERPINB5, SH3BGR, SI, SIK1, SLC25A6, SLC2A1, SLC2A5, SLC38A2, SLC39A14, SLC4A1, SLC4A4, SNCA, SNRPD2, SORBS2, SOX17, SPINK4, SPINT2, SPTLC1, STK38L, STX18, TAL1, TCN1,
TFF1, TFF3, TGFBI, TKTL1, TM4SF20, TMEM45A, TMEM59, TNFAIP6, TP53, TPM2, TRIM28, TRIT1, TSPAN12, TYMS, U2AF1, UBE2S, UGT2B17, VEGFA, VLDLR, ZMYM2, ZNF518A, ZNF580
